Gene list: CPC016 ASC 24H-geldanamycin-10.0
Species: Homo sapiens
Database: Enrichr library LINCS L1000 Chem Pert
Set type: genes differentially expressed after treatment with a drug or compound
Resource: https://clue.io/

Up-regulated or higher (71):
- CNDP2 (carnosine dipeptidase 2)
- TGM4 (transglutaminase 4)
- PNP (purine nucleoside phosphorylase)
- HSPH1 (heat shock protein family H (Hsp110) member 1)
- ODR4 (odr-4 GPCR localization factor homolog)
- ARHGAP6 (Rho GTPase activating protein 6)
- SEC63 (SEC63 protein translocation regulator)
- RPL39L (ribosomal protein L39 like)
- CRISP3 (cysteine rich secretory protein 3)
- DICER1 (dicer 1, ribonuclease III)
- FOXI1 (forkhead box I1)
- EHD3 (EH domain containing 3)
- NISCH (nischarin)
- LYRM1 (LYR motif containing 1)
- APOF (apolipoprotein F)
- IDUA (alpha-L-iduronidase)
- CCNA1 (cyclin A1)
- CREM (cAMP responsive element modulator)
- ESR1 (estrogen receptor 1)
- MELK (maternal embryonic leucine zipper kinase)
- AGRN (agrin)
- BBS4 (Bardet-Biedl syndrome 4)
- EI24 (EI24 autophagy associated transmembrane protein)
- APRT (adenine phosphoribosyltransferase)
- MYL9 (myosin light chain 9)
- KRT84 (keratin 84)
- DVL1 (dishevelled segment polarity protein 1)
- HPRT1 (hypoxanthine phosphoribosyltransferase 1)
- GTF2H2B (general transcription factor IIH subunit 2B (pseudogene))
- ITGA2B (integrin subunit alpha 2b)
- CTNNAL1 (catenin alpha like 1)
- H2AC11 (H2A clustered histone 11)
- DSG2 (desmoglein 2)
- F7 (coagulation factor VII)
- HBB (hemoglobin subunit beta)
- TAOK2 (TAO kinase 2)
- AAK1 (AP2 associated kinase 1)
- ADD3 (adducin 3)
- XBP1 (X-box binding protein 1)
- BIN3-IT1 (BIN3 intronic transcript 1)
- MAN2B1 (mannosidase alpha class 2B member 1)
- GPER1 (G protein-coupled estrogen receptor 1)
- IFRD1 (interferon related developmental regulator 1)
- VPS72 (vacuolar protein sorting 72 homolog)
- FERMT2 (FERM domain containing kindlin 2)
- COMMD4 (COMM domain containing 4)
- C6orf62 (chromosome 6 open reading frame 62)
- CRK (CRK proto-oncogene, adaptor protein)
- HIGD2A (HIG1 hypoxia inducible domain family member 2A)
- KIF22 (kinesin family member 22)
- FZD7 (frizzled class receptor 7)
- MSH6 (mutS homolog 6)
- GP2 (glycoprotein 2)
- DTNA (dystrobrevin alpha)
- CHIC2 (cysteine rich hydrophobic domain 2)
- P4HA2 (prolyl 4-hydroxylase subunit alpha 2)
- TCFL5 (transcription factor like 5)
- GRM4 (glutamate metabotropic receptor 4)
- EML3 (EMAP like 3)
- HAVCR1 (hepatitis A virus cellular receptor 1)
- CCND2 (cyclin D2)
- TAF7L (TATA-box binding protein associated factor 7 like)
- IGHM (immunoglobulin heavy constant mu)
- PPP6C (protein phosphatase 6 catalytic subunit)
- PRG4 (proteoglycan 4)
- CHD5 (chromodomain helicase DNA binding protein 5)
- CENPC (centromere protein C)
- CAPN10 (calpain 10)
- ADARB1 (adenosine deaminase RNA specific B1)
- CLCN7 (Cl-/H+ antiporter 7)
- SFN (stratifin)

Down-regulated or lower (71):
ACO2 ADCY2 ADH5 AMDHD2 APEH APMAP APOC4 ARFIP1 ASB4 ASGR2 ASMT ASMTL-AS1 ASRGL1 ATP2B1 BHLHE40 BRCA2 C11orf71 CA4 CCDC144A CCDC59 CCL5 CDC14B CDK17 CENPS CHMP6
CPNE6 CROCC CSRNP2 CSRP2 DOCK9 EIF5A ENPP1 ESRRA FAM149B1 FGFR2 FYN GABRA4 GNAT1 GOLGB1 GYG2 HDAC6 HDGFL3 HEMK1 HGD HLA-DRA HMGCR HOXA10 IL1R1 KAZN LAMA3
LGI1 LPGAT1 NREP NTRK2 NUCB2 OR10J1 PCLAF PIK3C2B PLS1 PRCP PRKG1 RBM15B RRP8 SDHB SH3BP5 SLC27A3 SLC5A6 SMNDC1 TMEM230 TRIM13 URI1
